nalidixic-acid
Homo sapiens, Harmonizome dataset LINCS L1000 CMAP Chemical Perturbation Consensus Signatures

Set type: small molecule perturbation
Association: gene-small molecule associations by differential expression of gene following small molecule perturbation
Measurement: gene expression by L1000 assay

Increased expression (7):
- RRP8 (ribosomal RNA processing 8)
- CNOT4 (CCR4-NOT transcription complex subunit 4)
- HMG20B (high mobility group 20B)
- MALT1 (MALT1 paracaspase)
- HS2ST1 (heparan sulfate 2-O-sulfotransferase 1)
- FRS2 (fibroblast growth factor receptor substrate 2)
- PPT1 (palmitoyl-protein thioesterase 1)

Decreased expression (8):
NFKBIB, SLC22A11, VPS28, SLC1A3, CASP10, RECQL5, HABP4, SLC10A2
